Organism: Homo sapiens
Source: Harmonizome dataset NIBR DRUG-seq U2OS MoA Box Gene Expression Profiles
Set type: drug perturbation
Association: gene-drug perturbation associations by differential expression of gene following drug perturbation
Measurement: gene expression by RNA-seq

Increased expression (7):
- RPS29 (ribosomal protein S29)
- RPLP1 (ribosomal protein lateral stalk subunit P1)
- RPS18 (ribosomal protein S18)
- RPS21 (ribosomal protein S21)
- MT1E (metallothionein 1E)
- RPL41 (ribosomal protein L41)
- MTLN (mitoregulin)

Decreased expression (6):
RPL11, LRRC37B, SPG21, NFKBIA, RXYLT1, UBAP2

Gene list: BE-90-YK54_0.1uM
Dose=0.1uM, 7-Methoxy-2-oxo-8-propyl-2H-chromene-3-carboxylic acid (4-aminomethyl-phenyl)-amide, Lysophospholipid edg1 (S1P1) Receptor Agonists targeting S1PR1 (Novartis, 16752744)
Link: https://pubchem.ncbi.nlm.nih.gov/compound/16752744
